# Gefitinib_NCI-H2122

Organism: Homo sapiens
Source: Harmonizome dataset Tahoe Therapeutics Tahoe 100M Perturbation Atlas
Set type: drug perturbation
Association: gene-drug perturbation associations by differential expression of gene following drug perturbation
Measurement: gene expression by RNA-seq

Gefitinib perturbation in NCI-H2122 cell line (Tahoe Therapeutics)

Increased expression (100):
PDE10A, GBE1, ELL2, ZSWIM6, TJP1, ZNF292, PLOD2, EPS8, NALF1, PSD3, VMP1, MXI1, TAF1D, ESYT2, PDLIM5, FAM13A, FNDC3B, BNIP3L, AGAP1, MAML3, TRIP12, RORA, APP, TTC3, PRKCA,
TCF7L2, ADGRB3, CNOT2, SCAF11, TCF12, STC1, ARHGAP21, SETD5, COPB2, CDK13, DYRK1A, ITGA5, ADAMTS6, ERC2, EFNA5, SYNCRIP, LAMA4, TBC1D22A, RAB2A, DSCAM, HSPA9, LARP4B, SEC24D, PPP3CA, RLF,
KCNMA1, GNPDA1, PHLDB2, PSMD14, IQGAP1, BIRC6, NOP58, FUS, FAT1, ZMYND8, NCOR1, MMAB, MAP3K2, NEK7, TPR, SEC31A, PICALM, NUFIP2, CTBP2, RICTOR, STK24, ERBIN, HDLBP, TM4SF1, FMNL2,
AP3S1, SLTM, NBAS, XPO1, FN1, HNRNPC, RBM25, NPM1, QKI, PUM2, CEMIP, FARP1, NIPBL, NEDD4L, MED13, SMYD3, RBPJ, SUCO, ARFGEF1, PATJ, IGF2BP3, ETNK1, PDE4D, IMMP2L, FOSL1

Decreased expression (100):
- VIM (vimentin)
- GAPDH (glyceraldehyde-3-phosphate dehydrogenase)
- KRT17 (keratin 17)
- FTL (ferritin light chain)
- ELF3 (E74 like ETS transcription factor 3)
- IFIT2 (interferon induced protein with tetratricopeptide repeats 2)
- PABPC1 (poly(A) binding protein cytoplasmic 1)
- UBC (ubiquitin C)
- ERRFI1 (ERBB receptor feedback inhibitor 1)
- CYP1B1 (cytochrome P450 family 1 subfamily B member 1)
- NCOA3 (nuclear receptor coactivator 3)
- PTMA (prothymosin alpha)
- ANXA1 (annexin A1)
- GPRC5A (G protein-coupled receptor class C group 5 member A)
- SLC38A1 (solute carrier family 38 member 1)
- IER3 (immediate early response 3)
- KPNB1 (karyopherin subunit beta 1)
- CTNNA1 (catenin alpha 1)
- SRPK2 (SRSF protein kinase 2)
- S100A9 (S100 calcium binding protein A9)
- MAST4 (microtubule associated serine/threonine kinase family member 4)
- AKAP9 (A-kinase anchoring protein 9)
- CXCL8 (C-X-C motif chemokine ligand 8)
- S100A6 (S100 calcium binding protein A6)
- ERO1A (endoplasmic reticulum oxidoreductase 1 alpha)
- IFIT3 (interferon induced protein with tetratricopeptide repeats 3)
- TMSB10 (thymosin beta 10)
- BAIAP2L1 (BAR/IMD domain containing adaptor protein 2 like 1)
- CEACAM6 (CEA cell adhesion molecule 6)
- ZFAND3 (zinc finger AN1-type containing 3)
- TMOD3 (tropomodulin 3)
- CLTC (clathrin heavy chain)
- S100A10 (S100 calcium binding protein A10)
- PHF21A (PHD finger protein 21A)
- HIVEP2 (HIVEP zinc finger 2)
- PNN (pinin, desmosome associated protein)
- AFF4 (ALF transcription elongation factor 4)
- ASPH (aspartate beta-hydroxylase)
- LAMB3 (laminin subunit beta 3)
- SOD2 (superoxide dismutase 2)
- HSP90B1 (heat shock protein 90 beta family member 1)
- RPL11 (ribosomal protein L11)
- NKTR (natural killer cell triggering receptor)
- MIER1 (MIER1 transcriptional regulator)
- MXD1 (MAX dimerization protein 1)
- RPS11 (ribosomal protein S11)
- POLR2A (RNA polymerase II subunit A)
- POTEF (POTE ankyrin domain family member F)
- MAGI2 (membrane associated guanylate kinase, WW and PDZ domain containing 2)
- RPLP1 (ribosomal protein lateral stalk subunit P1)
- MGAT5 (alpha-1,6-mannosylglycoprotein 6-beta-N-acetylglucosaminyltransferase)
- RPL19 (ribosomal protein L19)
- JUN (Jun proto-oncogene, AP-1 transcription factor subunit)
- PRRC2C (proline rich coiled-coil 2C)
- ITGB1 (integrin subunit beta 1)
- ARL15 (ARF like GTPase 15)
- SPAG9 (sperm associated antigen 9)
- DDIT4 (DNA damage inducible transcript 4)
- TOP1 (DNA topoisomerase I)
- WSB1 (WD repeat and SOCS box containing 1)
- UBA6 (ubiquitin like modifier activating enzyme 6)
- SYT1 (synaptotagmin 1)
- CD44 (CD44 molecule (IN blood group))
- PGK1 (phosphoglycerate kinase 1)
- HSP90AA1 (heat shock protein 90 alpha family class A member 1)
- KMT2E (lysine methyltransferase 2E (inactive))
- P4HB (prolyl 4-hydroxylase subunit beta)
- DDX60 (DExD/H-box helicase 60)
- FAM107B (family with sequence similarity 107 member B)
- PAFAH1B1 (platelet activating factor acetylhydrolase 1b regulatory subunit 1)
- TSC22D2 (TSC22 domain family member 2)
- BRAF (B-Raf proto-oncogene, serine/threonine kinase)
- TMEM123 (transmembrane protein 123)
- LUC7L2 (LUC7 like 2, pre-mRNA splicing factor)
- ANKRD12 (ankyrin repeat domain 12)
- ATP2B1 (ATPase plasma membrane Ca2+ transporting 1)
- AKR1C1 (aldo-keto reductase family 1 member C1)
- FNDC3A (fibronectin type III domain containing 3A)
- SEPTIN2 (septin 2)
- EIF4A3 (eukaryotic translation initiation factor 4A3)
- GPATCH2L (G-patch domain containing 2 like)
- CALR (calreticulin)
- UBE2H (ubiquitin conjugating enzyme E2 H)
- CCNI (cyclin I)
- PDIA3 (protein disulfide isomerase family A member 3)
- MYO1E (myosin IE)
- SERPINE1 (serpin family E member 1)
- BCAS3 (BCAS3 microtubule associated cell migration factor)
- BRIP1 (BRCA1 interacting DNA helicase 1)
- BAZ2A (bromodomain adjacent to zinc finger domain 2A)
- RPL23 (ribosomal protein L23)
- LPGAT1 (lysophosphatidylglycerol acyltransferase 1)
- ASH1L (ASH1 like histone lysine methyltransferase)
- KTN1 (kinectin 1)
- SRGN (serglycin)
- HIF1A (hypoxia inducible factor 1 subunit alpha)
- TRA2A (transformer 2 alpha homolog)
- CSDE1 (cold shock domain containing E1)
- MAP4K4 (mitogen-activated protein kinase kinase kinase kinase 4)
- CD2AP (CD2 associated protein)
